Organism: Homo sapiens
Source: Harmonizome dataset CMAP Signatures of Differentially Expressed Genes for Small Molecules
Set type: small molecule perturbation
Association: gene-small molecule associations by differential expression of gene following small molecule perturbation
Measurement: gene expression by microarray

Increased expression (100):
ABCD4, ABL2, ADAM8, ADCYAP1, AMBRA1, AMT, ARHGEF12, ASPH, ATXN2, BAZ2B, BCL2L14, BICDL1, BMAL1, CACNG4, CCS, CD101, CDK6, CEP152, CKLF, CLN8, COL5A3, CYP27B1, DEF8, DMAC2, DUS4L,
DXO, EMP2, ENG, ENOX2, ERCC4, ERCC8, FAM171A1, FANCF, FBLN1, FH, GBA1LP, GLRA2, GNB3, GRSF1, GTSE1, HAO2, HDAC5, HGF, IFIT2, IL11, KLF6, KYNU, LRRC41, LSM5, LY6G6C,
LY9, METAP2, MORC2, MPPE1, MST1, MVK, MYL10, NOL12, NPDC1, NUP205, OPA1, PAFAH1B3, PAQR6, PDCD4, PLCG1, PLS1, RAB3GAP1, RANBP2, RDH14, RETREG1, RHOQ, RIMS2, RUNDC3A, RWDD3, S1PR4,
SALL2, SCAF4, SENP3, SH2D2A, SIGLEC15, SLC25A37, SLC2A3, SLC5A5, SLCO4A1, SRSF10, SUGP1, SYNGR2, TINF2, TMEM127, TMEM186, TNFRSF21, TPSG1, TRHDE, TRIB2, UBL3, WDR77, WSB1, YLPM1, ZBED1, ZC3H13

Decreased expression (99):
AAAS, ABCA11P, ABHD18, ABT1, ACTMAP, ARMC7, ATG4A, ATP5MC1, ATP8B1, AXIN1, BATF3, BCL7C, CDK9, CDKN1A, CEP131, CFL1, CHRNB2, CTSD, DDX54, DEF6, DENND2D, DERL2, DNAJC1, DPP3, ENTR1,
ENTREP3, FCHO1, FGL1, FOXK2, FPGS, FUT1, GALR3, GATC, GIN1, GNA12, GP1BA, GPX2, HP, IL2RB, IRF7, KRABD4, LAIR2, LIMD2, LRRK1, LSP1, LYPLA2P1, MAGOHB, MBIP, MFSD12, MINDY3,
MISP, MPST, MT3, MTHFS, MTMR12, NDNF, NDUFA3, NECAB3, NECAP2, OR1F1, PADI1, PAK1IP1, PCDHGB5, PCTP, PIM1, PISD, POGLUT1, POP1, PORCN, PPM1G, QPRT, RABEPK, ROBO4, RTF2, SCMH1,
SGTA, SIPA1, SLC29A2, SLC29A3, SLC2A4RG, SLC35C1, SLC38A6, SLC39A4, SLC50A1, SND1-IT1, SPATA2L, SPRY1, STAC, TRIM9, TSPAN32, TSPYL2, WDR45, XRCC1, ZBTB48, ZFHX2, ZNF189, ZNF211, ZNF223, ZNF232

Set: tetracaine-1739
